CPC006 A549 6H-dg-041-40.0
Homo sapiens, Enrichr library LINCS L1000 Chem Pert

Set type: genes differentially expressed after treatment with a drug or compound
Resource: https://clue.io/

Up-regulated or higher (244):
FGF5, PLSCR4, CA14, EDEM3, ARHGAP33, NALF1, PKP3, CD99, SMNDC1, MYOZ2, ATP2B1, ADAP2, SPPL2B, ABAT, UTP14A, CALM1, COPS7A, PLXNB1, PPARG, C1orf54, FBXL12, C5, OR2B2, DHPS, RPA2,
COX16, JUN, SLC35E2A, TAF4, ARHGEF3, GPR22, CYP51A1, TCERG1, ALDH7A1, ABCC2, PLOD2, SNAPC3, FBXW4, SQLE, CCR9, CPD, SIRT3, AKR1B1, GZMA, MVB12B, RAP1GAP, NABP1, POLR2J, SERPINB3, SLC38A6,
CEP85, NQO2, POLE2, DUSP5, MNAT1, BAHCC1, SLC3A2, GULP1, SPN, HOMER2, FSCN1, UTP25, COPZ2, HEMK1, CACNG4, HSD17B11, CLDN7, DPYSL3, CCDC59, TRIM13, DPM2, ATP5F1C, CARMIL1, IGHM, ESR1,
DLEC1, CRCP, CEP72, ARID5B, ADCY2, PLXNA1, SRPK3, CHD7, ATP1B2, MPC2, RIMS2, ATP2C1, SLC25A13, CHRNA9, WASHC3, CSNK2A1, RPL31, HNF1A, FERRY3, PLS3, ATP2B3, PLP1, GPR107, SH3BP5, SRGN,
ERC2, PRKAG2, SLC37A4, PLXDC1, MELK, RFPL2, ATPAF2, FOXRED2, POP5, EZH1, SLC22A1, GLO1, APBB1, ATP5F1D, DYNLT1, COL8A2, GYPA, ARHGAP28, CD59, ADCYAP1, PAIP1, LSM14A, FAM149B1, EIF1AX, TKFC,
HLF, RNASEH2A, ANP32A, JPT2, ASRGL1, DGCR11, CRTAP, EZH2, APEH, SLC38A7, FRS3, ADRA2A, NOS3, ACTG1, BAP1, SLC22A5, HDAC6, DICER1, CST8, EN1, SYK, CRBN, TBC1D1, CACNG5, CA4,
RFX1, ATXN10, CD244, PLSCR2, SLC29A1, CZIB, FFAR2, SSTR3, EIF4EBP2, KCNK1, DCAF10, NUDT7, SIKE1, CD6, CD44, EPN2, PLCE1, PHKB, C2CD5, DDX28, TLCD3A, PODXL, CROCC, ATP11A, HEY1,
CRLF3, CTBP2, HNF4G, CASP6, PLVAP, IRS4, PRB1, ARHGAP35, COPS3, COQ8A, REX1BD, SLC35E1, KRT10, CNTN1, PAX4, HNRNPAB, ATP1A1, HSPB1, SOD2, CCL25, EMC7, POLR3F, CCNG2, LAP3, SRC,
ANKRD17, FOXF1, ACTN1, CENPS, BCR, EIF2S2, AP2S1, AK2, CAPN10, MAIP1, HYMAI, GABRB3, UBQLN2, EPOR, ITGA4, CFH, BCLAF1, AMDHD2, SLC5A6, GDI2, GLP2R, HNF4A, UBE2C, SPINK2, VWA7,
FBN1, CHD8, AQP1, AGAP2, MPIG6B, CEP76, NPC1, REG1CP, PAX8, PTPRF, ADRB3, CDH3, GLUL, GABRA3, HCFC2, SLC30A10, H4C4, HSPH1, ST6GAL1

Down-regulated or lower (86):
GPRASP3 ZNHIT3 MTA1 KIAA0319L ACAA1 LINC01565 CAPN1 ESR1 TEAD3 NUS1P3 BCKDHB AKAP9 TRIM2 STAT5B COPB2 COX7A2 IL17RC ZNF79 DPF2 CLEC1B TSR3 DPT EPOR PPP1R15A CASP7
MAB21L1 COX7B ZNF783 ALDOA TP53BP1 CD68 GTF3A ANO2 B3GALT1 IGFALS DUSP7 LAMA3 ACOT7 HHLA1 DNAH3 ZSCAN18 ERN1 IFT74 ITCH NGRN GTF2E2 GART IMPG1 USP14 PRR5
CDC16 PHC1 H2AC8 NCR1 FLAD1 LBP ZNHIT2 FAM135A TAX1BP3 EGFR PPWD1 ADCK2 DTNA STAT3 SNHG20 ZNHIT6 OAS1 ECPAS INTS9 IGF2R AGGF1 ALDH9A1 TRAPPC13 BCL6 GTF2IRD1
CCL22 OXCT1 CALY RECK DEGS1 ZNF787 JMJD7 KPNA6 IL16 RABEPK DDX27
